Organism: Homo sapiens
Source: Harmonizome dataset Tahoe Therapeutics Tahoe 100M Perturbation Atlas
Set type: drug perturbation
Association: gene-drug perturbation associations by differential expression of gene following drug perturbation
Measurement: gene expression by RNA-seq

Increased expression (100):
CD44 ITGA2 LOX AKAP12 SMAD3 SIPA1L1 HMGA2 VIM LOC112694756 CXCL8 STC1 ELL2 TRIO GAPDH ABTB2 FN1 HIPK2 GFPT2 MACF1 DYNC1H1 LHFPL2 NTN4 EEF2 CA12 PITPNC1
PALM2AKAP2 KYNU DOCK5 MAP4K4 LDHA MYC CD55 SOD2 CAMK1D DCBLD2 OSMR KDM2A ATXN1 ECE1 FNDC3B MYH9 PFKP IRAK2 SAMD9 BPTF PKM NR3C1 IL6ST PPFIBP1 PLOD2
TGM2 SYNJ2 DST NEDD4L LOXL2 LTBP1 UBC GYS1 ANXA2 ZSWIM6 HS2ST1 HIP1 PABPC1 GLCCI1 NAMPT ARHGAP5 RAI14 TANC2 HIVEP2 FBXL13 FLNB KDM3A ALCAM PSD3 EXT1
MBNL1 BIRC3 CDCP1 SEPTIN9 ERRFI1 EGFR PNRC1 USP34 LPP PELI1 STAT3 ARFGEF3 MAGI2 MX2 PGK1 TBC1D8 IRF2BP2 SVIL SP100 MEF2A RPL3 ANO6 TMSB4X ACTR2 TPI1

Decreased expression (100):
TMSB10 IGFBP3 DLG1 EGR1 DPYD VEGFA HMGA1 RPS19 NDRG1 PTMA PCBP2 ZCCHC7 GOLGA4 P4HB RPS21 RPLP2 SIK3 RPL36 SCD OS9 SERPINE2 DDIT3 RBPJ PRRC2C EFNA5
ARF4 RBM39 HLA-B MON2 PDE4D RSF1 RPL34 THOC2 BASP1 MIDN PTPN12 KMT2E TINAGL1 FTH1 RPS29 RPL35A MT2A MORF4L2 TIMP1 ARB2A CLMP COL7A1 SGIP1 WASF2 LRRC49
ANKRD11 SS18 LRRC8C FAM193A TMEM165 KIF1B DAAM1 MTSS1 TMEM263 RPS23 TPT1 NLRP1 RAI1 SEMA3A NUCB2 UAP1 MAP3K5 UBE2D3 SERPINB2 LINC02798 PLAUR RPS6 LGALS1 ATRX MMP24OS
GPRC5A FTL DPY19L1 PTPN13 S100A9 SOX4 HNRNPU ISG15 ZNF407 LRRFIP1 MYADM ATP5MC2 SMG6 POM121C ZMYND8 METTL15 SEM1 TRA2A OXSR1 EML4 RPL23 SEC31A COMMD1 ZNF438 PDCD4

Gene list: Lidocaine (hydrochloride)_NCI-H1792
Lidocaine (hydrochloride) perturbation in NCI-H1792 cell line (Tahoe Therapeutics)
